Gene list: CRCGN013_HEPG2_24H:M12
Species: Homo sapiens
Database: Harmonizome dataset Carcinogenome Chemical Perturbation Carcinogenicity Signatures
Description: dipropylene glycol 1.26 um perturbation at 24 h in HEPG2 (Carcinogenome)
Set type: small molecule perturbation
Association: gene-small molecule perturbation associations by differential expression of gene following small molecule perturbation
Measurement: gene expression by L1000 assay

Increased expression (34):
PPARG NOTCH1 C2CD2 LCN2 SSBP2 SLC27A3 STK10 RRS1 HLA-DRA ABCC5 CIAO3 E2F2 SYNE2 CHMP6 RPP38 TATDN2 AMDHD2 IKBKE NOSIP TIPARP HERC6 CHN1 MICALL1 CCL2 EPHB2
CDK19 LOC122526780 FOS PIH1D1 ADAT1 GATA2 TIAM1 NFATC4 SNCG

Decreased expression (33):
- IARS2 (isoleucyl-tRNA synthetase 2, mitochondrial)
- PCNA (proliferating cell nuclear antigen)
- DNTTIP2 (deoxynucleotidyltransferase terminal interacting protein 2)
- PKIG (cAMP-dependent protein kinase inhibitor gamma)
- SLC7A5 (solute carrier family 7 member 5)
- RPS4Y1 (ribosomal protein S4 Y-linked 1)
- AARS1 (alanyl-tRNA synthetase 1)
- TARBP1 (tRNA guanosine 2 -O-methyltransferase TARBP1)
- DNAJA3 (DnaJ heat shock protein family (Hsp40) member A3)
- PPP2R5E (protein phosphatase 2 regulatory subunit B'epsilon)
- DNM1L (dynamin 1L)
- LDHD (lactate dehydrogenase D)
- DCTD (dCMP deaminase)
- TCERG1 (transcription elongation regulator 1)
- TLCD3A (TLC domain containing 3A)
- OXA1L (OXA1L mitochondrial inner membrane insertase)
- CTNND1 (catenin delta 1)
- TLR4 (toll like receptor 4)
- THAP11 (THAP domain containing 11)
- PTPRK (protein tyrosine phosphatase receptor type K)
- NUP85 (nucleoporin 85)
- TM9SF3 (transmembrane 9 superfamily member 3)
- GNAS (GNAS complex locus)
- ST6GALNAC2 (ST6 N-acetylgalactosaminide alpha-2,6-sialyltransferase 2)
- LOC124907782 (dual specificity protein phosphatase 22)
- ZNF586 (zinc finger protein 586)
- TES (testin LIM domain protein)
- CDR2L (cerebellar degeneration related protein 2 like)
- EGF (epidermal growth factor)
- EIF5 (eukaryotic translation initiation factor 5)
- FBXL12 (F-box and leucine rich repeat protein 12)
- ABCF1 (ATP binding cassette subfamily F member 1)
- ARRB2 (arrestin beta 2)
